# PF-00539745-00-5939

Organism: Homo sapiens
Source: Harmonizome dataset CMAP Signatures of Differentially Expressed Genes for Small Molecules
Set type: small molecule perturbation
Association: gene-small molecule associations by differential expression of gene following small molecule perturbation
Measurement: gene expression by microarray

Increased expression (99):
EZH1, LRFN3, FH, HROB, BACH1, APOC1, AGGF1, ZNF573, DGCR8, IL11, AEN, PRKAG2, SAP18, ALKBH4, ID4, DNAJB5, CDK18, VPS41, ING4, GART, GAREM1, EML3, MXD4, CLCN4, TUBA3D,
NUMA1, SH3BP2, ZNF862, RPS6KA2, CUL7, ARL1, MAP3K12, FASTKD2, LOC644450, ARTN, YTHDC2, PPP4R3B, AP5Z1, WIZ, ACACA, AURKA, TUBD1, FLT4, SPN, SOX30, SCGB2A2, TNFRSF25, ZCWPW1, ZMIZ2, APP,
FUT1, IFI6, SLC35F6, IFT27, CEP68, PDGFA, BAIAP3, PDGFB, PELO, CHML, IL36G, LTBP4, CNTLN, ATP2C2, RGS14, PIM1, TK2, ATXN7, VAMP1, TXNL4A, GZMK, SREBF2, LMNB1, ZNF747, IFNA14,
AP2B1, CORT, ITPKA, UTY, DAPK3, KLF12, CAMKMT, NEUROG2, CEP162, MANSC1, LIPG, WWOX, ZFTRAF1, NOL12, EPHB2, ARG2, ATN1, PLXNB3, FYB1, AP2A2, VWA1, BICD1, ALPK3, GRK2

Decreased expression (97):
- ADAM15 (ADAM metallopeptidase domain 15)
- ADAM3A (ADAM metallopeptidase domain 3A (pseudogene))
- ADGRB2 (adhesion G protein-coupled receptor B2)
- ARG1 (arginase 1)
- ATF7IP2 (activating transcription factor 7 interacting protein 2)
- ATP12A (ATPase H+/K+ transporting non-gastric alpha2 subunit)
- BTF3P11 (basic transcription factor 3 pseudogene 11)
- C1QTNF3 (C1q and TNF related 3)
- C8A (complement C8 alpha chain)
- C8orf44 (chromosome 8 putative open reading frame 44)
- CALB2 (calbindin 2)
- CCNP (cyclin P)
- CCT8L2 (chaperonin containing TCP1 subunit 8 like 2)
- CD70 (CD70 molecule)
- CEP85 (centrosomal protein 85)
- CHRNA2 (cholinergic receptor nicotinic alpha 2 subunit)
- CILP (cartilage intermediate layer protein)
- CLDND1 (claudin domain containing 1)
- CLTCL1 (clathrin heavy chain like 1)
- CNNM4 (cyclin and CBS domain divalent metal cation transport mediator 4)
- COQ8B (coenzyme Q8B)
- CPPED1 (calcineurin like phosphoesterase domain containing 1)
- CRELD1 (CRELD disulfide isomerase 1)
- CYP2R1 (cytochrome P450 family 2 subfamily R member 1)
- DNAJA4 (DnaJ heat shock protein family (Hsp40) member A4)
- DPY19L1P1 (DPY19L1 pseudogene 1)
- EIF2S3 (eukaryotic translation initiation factor 2 subunit gamma)
- ERAP2 (endoplasmic reticulum aminopeptidase 2)
- ETNK2 (ethanolamine kinase 2)
- EYA3 (EYA transcriptional coactivator and phosphatase 3)
- FAABTP (fatty acid amide binding transmembrane protein)
- FAAP100 (FA core complex associated protein 100)
- FBXW7 (F-box and WD repeat domain containing 7)
- FGF6 (fibroblast growth factor 6)
- FLJ21369
- GEMIN7 (gem nuclear organelle associated protein 7)
- GMEB1 (glucocorticoid modulatory element binding protein 1)
- GMPR (guanosine monophosphate reductase)
- GPR85 (G protein-coupled receptor 85)
- H3C1 (H3 clustered histone 1)
- HIVEP3 (HIVEP zinc finger 3)
- HMGB3P1 (high mobility group box 3 pseudogene 1)
- HOOK1 (hook microtubule tethering protein 1)
- HOXC13 (homeobox C13)
- IL2 (interleukin 2)
- ITIH2 (inter-alpha-trypsin inhibitor heavy chain 2)
- KATNIP (katanin interacting protein)
- KCNMB1 (potassium calcium-activated channel subfamily M regulatory beta subunit 1)
- KCNN1 (potassium calcium-activated channel subfamily N member 1)
- KDELR1 (KDEL endoplasmic reticulum protein retention receptor 1)
- KIAA0087 (KIAA0087 lncRNA)
- LINC00115 (long independently transcribed non-coding RNA 115)
- LMTK2 (lemur tail kinase 2)
- MAPK12 (mitogen-activated protein kinase 12)
- MFHAS1 (multifunctional ROCO family signaling regulator 1)
- MNX1 (motor neuron and pancreas homeobox 1)
- NBR2 (neighbor of BRCA1 lncRNA 2)
- NCS1 (neuronal calcium sensor 1)
- OPRPN (opiorphin prepropeptide)
- PARP6 (poly(ADP-ribose) polymerase family member 6)
- PHEX (phosphate regulating endopeptidase X-linked)
- PILRB (paired immunoglobin like type 2 receptor beta)
- POTEKP (POTE ankyrin domain family member K, pseudogene)
- PPP2R3B (protein phosphatase 2 regulatory subunit B''beta)
- PPT2 (palmitoyl-protein thioesterase 2)
- PRB3 (proline rich protein BstNI subfamily 3)
- PRDM12 (PR/SET domain 12)
- PRSS22 (serine protease 22)
- PRSS53 (serine protease 53)
- RASSF8 (Ras association domain family member 8)
- RHBDF2 (rhomboid 5 homolog 2)
- SAMSN1 (SAM domain, SH3 domain and nuclear localization signals 1)
- SCN10A (sodium voltage-gated channel alpha subunit 10)
- SCYL2 (SCY1 like pseudokinase 2)
- SELP (selectin P)
- SEMA3G (semaphorin 3G)
- SEMA6D (semaphorin 6D)
- SLC25A40 (solute carrier family 25 member 40)
- SLC35H1 (solute carrier family 35 member H1)
- SLC68A1 (solute carrier family 68 member 1)
- SRD5A2 (steroid 5 alpha-reductase 2)
- SSTR5 (somatostatin receptor 5)
- SYNGR3 (synaptogyrin 3)
- SYT13 (synaptotagmin 13)
- TFCP2L1 (transcription factor CP2 like 1)
- TFDP3 (transcription factor Dp family member 3)
- TMC7 (transmembrane channel like 7)
- TMEM209 (transmembrane protein 209)
- TNFRSF12A (TNF receptor superfamily member 12A)
- TNS4 (tensin 4)
- TPSD1 (tryptase delta 1)
- TSC22D4 (TSC22 domain family member 4)
- TUBA4B (tubulin alpha 4b)
- VGF (VGF nerve growth factor inducible)
- ZNF492 (zinc finger protein 492)
- ZNF74 (zinc finger protein 74)
- ZNF76 (zinc finger protein 76)
